Docetaxel_COLO 205
Homo sapiens, Harmonizome dataset Tahoe Therapeutics Tahoe 100M Perturbation Atlas

Docetaxel perturbation in COLO 205 cell line (Tahoe Therapeutics)

Set type: drug perturbation
Association: gene-drug perturbation associations by differential expression of gene following drug perturbation
Measurement: gene expression by RNA-seq

Increased expression (100):
- LMO7 (LIM domain 7)
- DNAJC15 (DnaJ heat shock protein family (Hsp40) member C15)
- MACC1 (MET transcriptional regulator MACC1)
- SPTBN1 (spectrin beta, non-erythrocytic 1)
- ANXA2 (annexin A2)
- CYP3A5 (cytochrome P450 family 3 subfamily A member 5)
- TJP1 (tight junction protein 1)
- EPS8 (EGFR pathway substrate 8, signaling adaptor)
- CCNL1 (cyclin L1)
- AKAP13 (A-kinase anchoring protein 13)
- B2M (beta-2-microglobulin)
- MYO1E (myosin IE)
- EGR1 (early growth response 1)
- MGAT5 (alpha-1,6-mannosylglycoprotein 6-beta-N-acetylglucosaminyltransferase)
- EXT1 (exostosin glycosyltransferase 1)
- AREG (amphiregulin)
- ERBIN (erbb2 interacting protein)
- EZR (ezrin)
- CXCL8 (C-X-C motif chemokine ligand 8)
- FNDC3B (fibronectin type III domain containing 3B)
- VMP1 (vacuole membrane protein 1)
- INTS6 (integrator complex subunit 6)
- RNF213 (ring finger protein 213)
- JUN (Jun proto-oncogene, AP-1 transcription factor subunit)
- ERN1 (endoplasmic reticulum to nucleus signaling 1)
- SMAD3 (SMAD family member 3)
- MYH9 (myosin heavy chain 9)
- BCL2L1 (BCL2 like 1)
- SNTB1 (syntrophin beta 1)
- BCLAF1 (BCL2 associated transcription factor 1)
- DSCAM (DS cell adhesion molecule)
- FZR1 (fizzy and cell division cycle 20 related 1)
- DSPP (dentin sialophosphoprotein)
- APOL1 (apolipoprotein L1)
- FOS (Fos proto-oncogene, AP-1 transcription factor subunit)
- TRIM2 (tripartite motif containing 2)
- DST (dystonin)
- PPP1R15A (protein phosphatase 1 regulatory subunit 15A)
- ZSWIM6 (zinc finger SWIM-type containing 6)
- SYNE2 (spectrin repeat containing nuclear envelope protein 2)
- EFNB2 (ephrin B2)
- VEGFA (vascular endothelial growth factor A)
- RAB7A (RAB7A, member RAS oncogene family)
- KYNU (kynureninase)
- SQSTM1 (sequestosome 1)
- MCTP1 (multiple C2 and transmembrane domain containing 1)
- LOC102724023 (glutamine amidotransferase class 1 domain containing 3B)
- TNFAIP3 (TNF alpha induced protein 3)
- VCL (vinculin)
- PCCA (propionyl-CoA carboxylase subunit alpha)
- PLAUR (plasminogen activator, urokinase receptor)
- ELOF1 (elongation factor 1)
- SERPINB1 (serpin family B member 1)
- SOD2 (superoxide dismutase 2)
- PHACTR4 (phosphatase and actin regulator 4)
- STK24 (serine/threonine kinase 24)
- TNFRSF21 (TNF receptor superfamily member 21)
- ZNF292 (zinc finger protein 292)
- XDH (xanthine dehydrogenase)
- MCL1 (MCL1 apoptosis regulator, BCL2 family member)
- HNRNPC (heterogeneous nuclear ribonucleoprotein C)
- HMGCS1 (3-hydroxy-3-methylglutaryl-CoA synthase 1)
- GAREM1 (GRB2 associated regulator of MAPK1 subtype 1)
- MYO5B (myosin VB)
- LIPH (lipase H)
- ZFP36L1 (ZFP36 like 1 zinc finger CCCH-type)
- TCF7L2 (transcription factor 7 like 2)
- FTH1 (ferritin heavy chain 1)
- NFKB1 (nuclear factor kappa B subunit 1)
- ITPKC (inositol-trisphosphate 3-kinase C)
- FHIP1A (FHF complex subunit HOOK interacting protein 1A)
- MORF4L2 (mortality factor 4 like 2)
- IRF1 (interferon regulatory factor 1)
- GOLGB1 (golgin B1)
- IFIT1 (interferon induced protein with tetratricopeptide repeats 1)
- RND3 (Rho family GTPase 3)
- DDIT3 (DNA damage inducible transcript 3)
- MLPH (melanophilin)
- CATSPERB (catsper channel auxiliary subunit beta)
- ADAMTS9 (ADAM metallopeptidase with thrombospondin type 1 motif 9)
- RBM47 (RNA binding motif protein 47)
- FOSB (FosB proto-oncogene, AP-1 transcription factor subunit)
- HNRNPA2B1 (heterogeneous nuclear ribonucleoprotein A2/B1)
- DIAPH1 (diaphanous related formin 1)
- MX1 (MX dynamin like GTPase 1)
- PACSIN2 (protein kinase C and casein kinase substrate in neurons 2)
- IFI27 (interferon alpha inducible protein 27)
- PADI1 (peptidyl arginine deiminase 1)
- NFAT5 (nuclear factor of activated T cells 5)
- ARIH1 (ariadne RBR E3 ubiquitin protein ligase 1)
- IRS2 (insulin receptor substrate 2)
- SHB (SH2 domain containing adaptor protein B)
- ZHX2 (zinc fingers and homeoboxes 2)
- NDRG1 (N-myc downstream regulated 1)
- UBAP1 (ubiquitin associated protein 1)
- AKAP9 (A-kinase anchoring protein 9)
- P4HB (prolyl 4-hydroxylase subunit beta)
- NCEH1 (neutral cholesterol ester hydrolase 1)
- DUSP10 (dual specificity phosphatase 10)
- DUSP16 (dual specificity phosphatase 16)

Decreased expression (100):
- TPT1 (tumor protein, translationally-controlled 1)
- GAPDH (glyceraldehyde-3-phosphate dehydrogenase)
- HLA-B (major histocompatibility complex, class I, B)
- PTMA (prothymosin alpha)
- EPSTI1 (epithelial stromal interaction 1)
- HSPA5 (heat shock protein family A (Hsp70) member 5)
- LYZ (lysozyme)
- HSP90B1 (heat shock protein 90 beta family member 1)
- ZMYND8 (zinc finger MYND-type containing 8)
- PARP14 (poly(ADP-ribose) polymerase family member 14)
- RPS24 (ribosomal protein S24)
- ARL6IP1 (ARL6 interacting reticulophagy regulator 1)
- XAF1 (XIAP associated factor 1)
- RPS6 (ribosomal protein S6)
- PLA2G2A (phospholipase A2 group IIA)
- RPL35A (ribosomal protein L35a)
- NPSR1 (neuropeptide S receptor 1)
- H1-0 (H1.0 linker histone)
- RPLP0 (ribosomal protein lateral stalk subunit P0)
- RPLP1 (ribosomal protein lateral stalk subunit P1)
- MAML2 (mastermind like transcriptional coactivator 2)
- EIF1 (eukaryotic translation initiation factor 1)
- CANX (calnexin)
- HLA-C (major histocompatibility complex, class I, C)
- RPL37 (ribosomal protein L37)
- RPL26 (ribosomal protein L26)
- RNF43 (ring finger protein 43)
- RPL34 (ribosomal protein L34)
- RPL19 (ribosomal protein L19)
- NT5C3A (5'-nucleotidase, cytosolic IIIA)
- ASPH (aspartate beta-hydroxylase)
- MPHOSPH8 (M-phase phosphoprotein 8)
- RPL11 (ribosomal protein L11)
- PATJ (PATJ crumbs cell polarity complex component)
- AHNAK (AHNAK nucleoprotein)
- AHI1 (Abelson helper integration site 1)
- MT2A (metallothionein 2A)
- HMGB1 (high mobility group box 1)
- PABPC1 (poly(A) binding protein cytoplasmic 1)
- ACTG1 (actin gamma 1)
- STAU1 (staufen double-stranded RNA binding protein 1)
- RPL37A (ribosomal protein L37a)
- RPL7A (ribosomal protein L7a)
- MUC20 (mucin 20, cell surface associated)
- PARP4 (poly(ADP-ribose) polymerase family member 4)
- ANKRD10 (ankyrin repeat domain 10)
- KPNB1 (karyopherin subunit beta 1)
- RPS19 (ribosomal protein S19)
- RPL12 (ribosomal protein L12)
- PERP (p53 apoptosis effector related to PMP22)
- RPL38 (ribosomal protein L38)
- RPS25 (ribosomal protein S25)
- RPS27A (ribosomal protein S27a)
- ERO1A (endoplasmic reticulum oxidoreductase 1 alpha)
- TTC3 (tetratricopeptide repeat domain 3)
- RPLP2 (ribosomal protein lateral stalk subunit P2)
- RABGAP1L (RAB GTPase activating protein 1 like)
- ARFGEF2 (ARF guanine nucleotide exchange factor 2)
- TM9SF3 (transmembrane 9 superfamily member 3)
- WSB1 (WD repeat and SOCS box containing 1)
- TFRC (transferrin receptor)
- BRCA2 (BRCA2 DNA repair associated)
- GNAS (GNAS complex locus)
- PTBP3 (polypyrimidine tract binding protein 3)
- PHF3 (PHD finger protein 3)
- KDM3A (lysine demethylase 3A)
- ARF1 (ARF GTPase 1)
- RPL27A (ribosomal protein L27a)
- RPS8 (ribosomal protein S8)
- CDCP1 (CUB domain containing protein 1)
- VDAC1 (voltage dependent anion channel 1)
- NR6A1 (nuclear receptor subfamily 6 group A member 1)
- LOC112694756 (uncharaterized LOC112694756)
- H3-3B (H3.3 histone B)
- CMPK1 (cytidine/uridine monophosphate kinase 1)
- LDLRAD4 (low density lipoprotein receptor class A domain containing 4)
- FTL (ferritin light chain)
- POLR2A (RNA polymerase II subunit A)
- NUFIP2 (nuclear FMR1 interacting protein 2)
- RPL31 (ribosomal protein L31)
- RPL28 (ribosomal protein L28)
- NUCKS1 (nuclear casein kinase and cyclin dependent kinase substrate 1)
- TM4SF1 (transmembrane 4 L six family member 1)
- UBR2 (ubiquitin protein ligase E3 component n-recognin 2)
- RPS23 (ribosomal protein S23)
- SAMD12 (sterile alpha motif domain containing 12)
- HNRNPK (heterogeneous nuclear ribonucleoprotein K)
- NF1 (neurofibromin 1)
- RPS16 (ribosomal protein S16)
- SP100 (SP100 nuclear body protein)
- MT1X (metallothionein 1X)
- WDR45B (WD repeat domain 45B)
- EPCAM (epithelial cell adhesion molecule)
- ATAD2 (ATPase family AAA domain containing 2)
- TRIM56 (tripartite motif containing 56)
- STAT1 (signal transducer and activator of transcription 1)
- RPL36A (ribosomal protein L36a)
- TXNIP (thioredoxin interacting protein)
- DIAPH3 (diaphanous related formin 3)
- GPX2 (glutathione peroxidase 2)
